Organism: Homo sapiens
Source: Harmonizome dataset CMAP Signatures of Differentially Expressed Genes for Small Molecules
Set type: small molecule perturbation
Association: gene-small molecule associations by differential expression of gene following small molecule perturbation
Measurement: gene expression by microarray

Increased expression (99):
- PTPRA (protein tyrosine phosphatase receptor type A)
- PLK4 (polo like kinase 4)
- RANBP3 (RAN binding protein 3)
- GRM8 (glutamate metabotropic receptor 8)
- PIGC (phosphatidylinositol glycan anchor biosynthesis class C)
- ZNF510 (zinc finger protein 510)
- KCNC1 (potassium voltage-gated channel subfamily C member 1)
- IPO8 (importin 8)
- PCOTH (prostate and testis expressed opposite C1QTNF9B and MIPEP)
- UBOX5 (U-box domain containing 5)
- TACR1 (tachykinin receptor 1)
- NRP2 (neuropilin 2)
- ZNF304 (zinc finger protein 304)
- PTGES (prostaglandin E synthase)
- MPO (myeloperoxidase)
- C11orf16 (chromosome 11 open reading frame 16)
- GLS (glutaminase)
- CRYBB2P1 (crystallin beta B2 pseudogene 1)
- KRT19P2 (keratin 19 pseudogene 2)
- SNCA (synuclein alpha)
- FLJ21369
- KLHL22 (kelch like family member 22)
- SNAP25 (synaptosome associated protein 25)
- PDE10A (phosphodiesterase 10A)
- RFXAP (regulatory factor X associated protein)
- MCC (MCC regulator of Wnt signaling pathway)
- SLURP1 (secreted LY6/PLAUR domain containing 1)
- FAABTP (fatty acid amide binding transmembrane protein)
- IFT122 (intraflagellar transport 122)
- PGLYRP4 (peptidoglycan recognition protein 4)
- GPC1 (glypican 1)
- PCM1 (pericentriolar material 1)
- WDTC1 (WD and tetratricopeptide repeats 1)
- PAPOLA (poly(A) polymerase alpha)
- RTN2 (reticulon 2)
- LIG3 (DNA ligase 3)
- FYN (FYN proto-oncogene, Src family tyrosine kinase)
- PIP5K1B (phosphatidylinositol-4-phosphate 5-kinase type 1 beta)
- ENPP4 (ectonucleotide pyrophosphatase/phosphodiesterase 4)
- SCN10A (sodium voltage-gated channel alpha subunit 10)
- MCAM (melanoma cell adhesion molecule)
- HOXC8 (homeobox C8)
- SLC19A1 (solute carrier family 19 member 1)
- BTRC (beta-transducin repeat containing E3 ubiquitin protein ligase)
- UNC13A (unc-13 homolog A)
- GRPR (gastrin releasing peptide receptor)
- SPRR1A (small proline rich protein 1A)
- CD58 (CD58 molecule)
- CDKN2A (cyclin dependent kinase inhibitor 2A)
- ATP6V1G2 (ATPase H+ transporting V1 subunit G2)
- NFYA (nuclear transcription factor Y subunit alpha)
- ARMCX4 (armadillo repeat containing X-linked 4)
- LY9 (lymphocyte antigen 9)
- INPP5B (inositol polyphosphate-5-phosphatase B)
- CRLF2 (cytokine receptor like factor 2)
- PPEF1 (protein phosphatase with EF-hand domain 1)
- SBNO2 (strawberry notch homolog 2)
- FGF12 (fibroblast growth factor 12)
- ZNF606 (zinc finger protein 606)
- VAMP2 (vesicle associated membrane protein 2)
- ATP9B (ATPase phospholipid transporting 9B)
- LRCH4 (leucine rich repeats and calponin homology domain containing 4)
- ZSCAN12 (zinc finger and SCAN domain containing 12)
- C2orf68 (chromosome 2 open reading frame 68)
- C19orf73 (chromosome 19 open reading frame 73)
- ALPL (alkaline phosphatase, biomineralization associated)
- SEMG1 (semenogelin 1)
- SGSM3 (small G protein signaling modulator 3)
- PDGFA (platelet derived growth factor subunit A)
- ENTPD1 (ectonucleoside triphosphate diphosphohydrolase 1)
- ERG (ETS transcription factor ERG)
- UROD (uroporphyrinogen decarboxylase)
- CD70 (CD70 molecule)
- MVP (major vault protein)
- PRKDC (protein kinase, DNA-activated, catalytic subunit)
- SYBU (syntabulin)
- CHST5 (carbohydrate sulfotransferase 5)
- ALDH7A1 (aldehyde dehydrogenase 7 family member A1)
- FOLH1 (folate hydrolase 1)
- SDHB (succinate dehydrogenase complex iron sulfur subunit B)
- ADTRP (androgen dependent TFPI regulating protein)
- HAO2 (hydroxyacid oxidase 2)
- SOCS3 (suppressor of cytokine signaling 3)
- ZNF287 (zinc finger protein 287)
- PLEKHO2 (pleckstrin homology domain containing O2)
- APOE (apolipoprotein E)
- VPS37A (VPS37A subunit of ESCRT-I)
- RAD52 (RAD52 DNA repair protein)
- TRIL (TLR4 interactor with leucine rich repeats)
- CLBA1 (clathrin binding box of aftiphilin containing 1)
- SLC5A5 (solute carrier family 5 member 5)
- S100A8 (S100 calcium binding protein A8)
- IGFBP6 (insulin like growth factor binding protein 6)
- CASP1 (caspase 1)
- BAZ2A (bromodomain adjacent to zinc finger domain 2A)
- TFPI2 (tissue factor pathway inhibitor 2)
- TRPV6 (transient receptor potential cation channel subfamily V member 6)
- CREB5 (cAMP responsive element binding protein 5)
- VN1R1 (vomeronasal 1 receptor 1)

Decreased expression (99):
ACTR8, APBB3, ARHGEF10L, ATP8B2, AZI2, BBS1, BCL9, BMP4, C10orf88, CAMTA2, CAPN15, CBX7, CCNO, CCZ1B, CD302, CIC, CNKSR1, CPPED1, CUEDC1, CYP27B1, DCAF13, DENND4A, DNMBP, DSPP, DUSP2,
ECHDC3, EVPL, FBXO2, FHOD1, GBF1, GID4, GMEB1, GNL3LP1, GTF2A1, GUSBP3, GYS1, H2AC11, H2AC14, H2BC11, KLHL21, KREMEN2, LHX6, LINC00115, LMNB2, LNPEP, LOC730101, LRFN3, MAPKBP1, MICAL3, MOSPD3,
NABP2, NACA2, NES, NLRX1, NRGN, NRSN2, NUP42, NUP62CL, NUS1P3, PGAP1, PLD3, PLEKHO1, PRKX, PYCR3, RAD54L2, RHBDF2, RPL23AP32, SEC61A2, SECISBP2, SIK1, SLC17A5, SLC25A22, SLC35C1, SMPD2, SNAPC2,
SNHG20, SNHG3, STAG3, STX5, SUV39H2, TBX19, TEP1, TESK2, TICAM1, TIMM22, TMEM254, TNS2, TRAPPC14, UBXN6, UPP1, USP5, VASP, WDR18, ZBED1, ZBTB48, ZC3H12A, ZNF16, ZNF226, ZNF552

Gene set: azaperone-7231
